# Premature aging C0231341 human GSE10123 sample 55

Organism: Homo sapiens
Source: Enrichr library Disease Perturbations from GEO
Set type: genes differentially expressed in disease samples or models against controls
Resource: http://www.ncbi.nlm.nih.gov/geo/

Up-regulated or higher (308):
ACKR4 ACTR1A ANXA4 APEX1 ARF1 ARHGDIA ARL6IP1 ARL6IP4 ARPC1A ARSI ATP5F1B ATP5PO ATP6V1E1 ATRAID BABAM1 BAX BCAP31 BIRC5 BTBD6 C18ORF21 C1GALT1C1 C5AR1 CABP2 CAPG CCL2
CCNB1 CCNB2 CCNG1 CCNI CD55 CD63 CD9 CDC123 CDKN1A CDKN3 CDRT4 CEP15 CETN2 CFL1 CHAC1 CHCHD2 CHMP2A CKB CLPS CNN3 COL4A2 COL7A1 COL8A1 COL8A2 COLEC12
COX4I1 COX7A1 COX7B COX8A CRABP2 CRIP1 CRIP2 CSRP2 CTHRC1 CTSC CTSL CXCL2 CXCL8 CYB5R3 DAD1 DDR2 DNAJC25-GNG10 DNAJC8 DNM3OS DYNC1H1 ECHS1 EEF1D EFHD2 EIF3E EIF3H
EIF4A1 EIF4H EMC4 EMC7 F10 FBXO32 FDXR FJX1 FN1 FPGS FRMD6 FST FSTL1 FURIN FXR1 G0S2 GADD45A GAPDH GAS6 GEM GFRA1 GLA GNAS GNG11 GPR157
GRB2 GUK1 H2AC25 H3-3B HAPLN1 HDGF HGS HLX HMGB2 HNRNPC HSPE1 HTRA3 IDH3G IER3 IFI27 IFT22 IFT25 IGBP1 IGFBP5 IL32 IL6 IMPDH1 INHBA IRAK1 ITGA3
ITGA6 ITGB1 JMJD8 KCNJ8 KCNN4 KDELR3 KIF2C KLF6 KNSTRN KPNA2 KRTCAP2 LAPTM4A LDHA LDOC1 LGALS1 LINC00163 LINC01119 LINC01139 LMNA LOC100287525 LOC100506444 LOXL2 LRRC59 LTBP1 MCM2
MCM7 METTL17 MGST1 MGST2 MIMS2 MRPL53 MRPS21 MRTO4 MT2A MTCH2 MYL9 NAA38 NDUFA1 NDUFB10 NDUFB11 NDUFB4 NDUFB8 NDUFC2 NDUFS4 NES NMRAL1 NOP10 NOPCHAP1 NT5C NT5DC2
NTAN1 OLFML2B PABPN1 PAFAH1B3 PAOX PCBP2 PCDHB2 PDIA6 PEBP1 PGAM1P5 PGK1 PGM1 PGRMC2 PHPT1 PILRA PIM3 PINLYP PKIG PLK2 PLP2 PLPP1 PLSCR3 POLR2L POMT1 PRAG1
PRC1 PRDX4 PSMA2 PSMA4 PSMD2 PTGER1 QPCT RAMP1 RBM3 RCHY1 RIC8A RNASEK-C17orf49 RPL11 RPL13 RPL14 RPL15 RPL18 RPL19 RPL21 RPL22 RPL7 RPL8 RPN2 RPS13 RPS14
RPS15 RPS19 RPS25 RPS7 RPSAP15 RRM2B S100A4 SCUBE3 SDHAF3 SEM1 SGCB SIRT2 SKP1 SLC12A7 SLC43A3 SLC61A1 SMS SNHG1 SNRNP200 SNRPB SNRPB2 SOX4 SPAG9 SPCS2 SPR
SPRR1A SRGN SSR4 SSU72 STMN1 SUMO1 SUN2 SYAP1 TBX3 TCF4 TCF7 TCP1 TECR TENT5A TERT TFPI2 THOP1 TIMM17A TK1 TLE4 TM4SF1 TMED2 TMEM106C TMEM158 TMEM237
TMEM258 TMEM59 TMEM98 TMSB10 TMX2 TOMM20 TOMM22 TOMM7 TPI1 TPT1 TPTE2P6 TSC22D1 TSPAN6 TST TXN TXNDC17 UBB UBE2C UBE2E4P UBE2S UBE2T UNC5C UQCRC1 UQCRHL USP10
VDAC1 VIM WNK1 WNT5A ZEB1-AS1 ZFP36L1 ZNF669 ZNFX1

Down-regulated or lower (292):
DPYD, HOTTIP, KRTAP1-5, POLD4, DKK1, DBI, CLIC3, BST1, LOC101928580, FAM186A, CST2, RPLP1, CFAP144P1, TLCD1, ACTG1, SERPINE2, B2M, YARS1, LOXL1, SNURF, GSTO1, ADIRF, CBR3, PHLDA2, LOC151121,
PON2, ACTN1, SEL1L3, PCLAF, HLA-C, RPL36, NDUFA12, FAM3C, C1orf198, MRPL57, FTH1, SLC1A5, SH2D4A, POLE4, LOC100288893, CCDC80, TMEM14A, F8A1, SGK1, NIBAN1, TPM4, HLA-G, PLAT, COMMD6, PLAC9,
MGAT4B, SARAF, TSPAN4, NLE1, PLEKHH1, MYOF, NEK3, SEC61B, CLTB, EEF1A1, ATP5MC3, GNG12, MDK, PFN1, TPD52L2, TWIST1, COX7C, MEG8, FBLN5, TNFRSF12A, FOXE1, FDX1, IFI6, AKR1C1, CANX,
GSTA4, RPL39, H4C3, CAPZB, FCGRT, PXK, ARPC5, ANXA2, TGFBI, MYL12A, STAT6, TWIST2, HTRA1, PARP1, IFITM3, NSMCE1, DYNC1LI1, NAA10, HLA-F, COL1A1, DCN, MPC2, TMEFF2, ACOX2, HSPB1,
C10orf90, TIMM8B, SPTSSA, SNU13, ANAPC11, EDF1, SSBP1, WDR1, UQCRB, FMN2, C12orf57, YIPF5, CHRM3, SUMO3, BRI3, RPS11, PLAAT3, TMA7, FKBP11, PMFBP1, HDDC2, LOC648691, DYNLRB1, GARS1, PXDC1,
TPTE, CIRBP, LIPA, SELENOS, TVP23B, KDM5B, ANKRD29, HLA-J, HSPB2, SPCS3, SPARC, NAA60, LOC399491, ATOX1, SRM, DDT, ENAH, CLTC, ATP5MC2, AP1S2, HSBP1L1, SLC4A1AP, TUBB6, IFITM2, FHL2,
HOXC9, CCDC85A, ATP2C1, BOLA3, STOML2, SNHG6, ARMCX1, SPOCD1, ASIC4, LOX, PSD3, IFI35, TPM1, RPL10A, COPS6, ERLEC1, NAV1, MAGED4B, TUBB2A, EIF1, DYNLT1, BEX1, SARS1, SLC3A2, OCIAD2,
COPZ2, PCDH7, MMP3, ANXA5, ROMO1, PRRT2, LGALS3BP, PABPC1, C1QTNF5, GLUL, GOLM2, MYL6, AEBP1, IFITM1, SOD1, SEPTIN2, PRRX2, SERP1, SERTAD2, PSAT1, RPL34, MOK, PRDX2, TPM3, BIN2,
PRDX5, PPP1R3C, ARF4, ACTB, SQSTM1, RCAN2, SBDS, TIMP1, AURKAIP1, MOXD1, LY6E, CAMK2N1, TUBA1C, NDN, SLC17A9, FLYWCH1, S100A6, ASNS, APLP2, MAGT1, SNRPF, FBN2, FLOT1, RANBP1, FGF2,
CACYBP, SELENOM, SNRPD2, PRR13, DEFB118, CHCHD10, ARMCX2, LOC494150, CD81, HSPA8, SOWAHA, ACCS, RPS27, TUBA1A, CSNK1D, BDNF, HPCAL1, F3, IFITM4P, DPT, IGFBP3, GSTP1, REXO2, PCBP1, ATOH8,
RPL41, LOC101928446, JDP2, MTHFD2, ZFP36, TSPO, SF3B6, TUBB4B, PLEC, ATP6AP1, SELENOW, NRIP3, BTG3, VAT1L, RTL8B, SLC35D3, RPL18A, NQO1, HOXD10, WNT5B, CRYAB, TPM2, NTF3, ATP5MF, UBA1,
DHCR7, TMSB4XP2, UCHL1, KRT18, SNHG5, SOD3, HEBP1, LDLR, ALCAM, ID3, CCBE1, CRELD2, EMX2, KDELR2, RPL31P11, NMT2, MICA

Study: GSE10123
